CPC006 RMUGS 6H-parthenolide-20.0
Homo sapiens, Enrichr library LINCS L1000 Chem Pert

Set type: genes differentially expressed after treatment with a drug or compound
Resource: https://clue.io/

Up-regulated or higher (59):
- AASS (aminoadipate-semialdehyde synthase)
- ACTL8 (actin like 8)
- AGBL5 (AGBL carboxypeptidase 5)
- AMT (aminomethyltransferase)
- AMZ2 (archaelysin family metallopeptidase 2)
- ANKRD36BP2 (ankyrin repeat domain 36B pseudogene 2)
- AP1S1 (adaptor related protein complex 1 subunit sigma 1)
- APOO (apolipoprotein O)
- BBX (BBX high mobility group box domain containing)
- BRCA2 (BRCA2 DNA repair associated)
- BSPRY (B-box and SPRY domain containing)
- C11orf71 (chromosome 11 open reading frame 71)
- CCDC59 (coiled-coil domain containing 59)
- CD28 (CD28 molecule)
- CDHR1 (cadherin related family member 1)
- CLCN7 (Cl-/H+ antiporter 7)
- CROCC (ciliary rootlet coiled-coil, rootletin)
- CSNK1G1 (casein kinase 1 gamma 1)
- CYP1A1 (cytochrome P450 family 1 subfamily A member 1)
- DEPDC5 (DEP domain containing 5, GATOR1 subcomplex subunit)
- DEXI (Dexi homolog)
- DSG2 (desmoglein 2)
- DYRK1A (dual specificity tyrosine phosphorylation regulated kinase 1A)
- EPB41L2 (erythrocyte membrane protein band 4.1 like 2)
- ESR1 (estrogen receptor 1)
- FGF5 (fibroblast growth factor 5)
- FN1 (fibronectin 1)
- GET1 (guided entry of tail-anchored proteins factor 1)
- GFPT2 (glutamine--fructose-6-phosphate transaminase 2)
- GOLGB1 (golgin B1)
- GOSR1 (golgi SNAP receptor complex member 1)
- GSDME (gasdermin E)
- GULP1 (GULP PTB domain containing engulfment adaptor 1)
- HADHA (hydroxyacyl-CoA dehydrogenase trifunctional multienzyme complex subunit alpha)
- HESX1 (HESX homeobox 1)
- HSPH1 (heat shock protein family H (Hsp110) member 1)
- INVS (inversin)
- KLHL21 (kelch like family member 21)
- MELK (maternal embryonic leucine zipper kinase)
- MPIG6B (megakaryocyte and platelet inhibitory receptor G6b)
- NAXD (NAD(P)HX dehydratase)
- NOTCH1 (notch receptor 1)
- NPAS2 (neuronal PAS domain protein 2)
- NR0B1 (nuclear receptor subfamily 0 group B member 1)
- NR0B2 (nuclear receptor subfamily 0 group B member 2)
- NREP (neuronal regeneration related protein)
- OGFOD2 (2-oxoglutarate and iron dependent oxygenase domain containing 2)
- PEX5 (peroxisomal biogenesis factor 5)
- PHGDH (phosphoglycerate dehydrogenase)
- PIK3R3 (phosphoinositide-3-kinase regulatory subunit 3)
- PPP6R1 (protein phosphatase 6 regulatory subunit 1)
- PTK2B (protein tyrosine kinase 2 beta)
- RNF34 (ring finger protein 34)
- RPL39L (ribosomal protein L39 like)
- SCP2 (sterol carrier protein 2)
- SYNGR3 (synaptogyrin 3)
- TCERG1 (transcription elongation regulator 1)
- TMEM267 (transmembrane protein 267)
- ZMIZ1 (zinc finger MIZ-type containing 1)

Down-regulated or lower (86):
- CCNC (cyclin C)
- HFE (homeostatic iron regulator)
- NPHP4 (nephrocystin 4)
- MFNG (MFNG O-fucosylpeptide 3-beta-N-acetylglucosaminyltransferase)
- CPOX (coproporphyrinogen oxidase)
- ERC2-IT1 (ERC2 intronic transcript 1)
- MPZL1 (myelin protein zero like 1)
- ASB4 (ankyrin repeat and SOCS box containing 4)
- TBC1D1 (TBC1 domain family member 1)
- TM4SF1 (transmembrane 4 L six family member 1)
- EHBP1 (EH domain binding protein 1)
- EDA2R (ectodysplasin A2 receptor)
- CHML (CHM like Rab escort protein)
- APMAP (adipocyte plasma membrane associated protein)
- NPRL2 (NPR2 like, GATOR1 complex subunit)
- CNKSR1 (connector enhancer of kinase suppressor of Ras 1)
- IFFO1 (intermediate filament family orphan 1)
- CARMIL1 (capping protein regulator and myosin 1 linker 1)
- C14orf93 (chromosome 14 open reading frame 93)
- FAM120A (family with sequence similarity 120 member A)
- NPEPL1 (aminopeptidase like 1)
- ATP6V0E1 (ATPase H+ transporting V0 subunit e1)
- ITGBL1 (integrin subunit beta like 1)
- REEP4 (receptor accessory protein 4)
- ATP2B1 (ATPase plasma membrane Ca2+ transporting 1)
- PTPRC (protein tyrosine phosphatase receptor type C)
- AFF1 (ALF transcription elongation factor 1)
- EYA2 (EYA transcriptional coactivator and phosphatase 2)
- CRYBB1 (crystallin beta B1)
- GOLGA1 (golgin A1)
- RPA1 (replication protein A1)
- KCNJ16 (potassium inwardly rectifying channel subfamily J member 16)
- CHD1L (chromodomain helicase DNA binding protein 1 like)
- ENPP1 (ectonucleotide pyrophosphatase/phosphodiesterase 1)
- PHKA1 (phosphorylase kinase regulatory subunit alpha 1)
- KCNQ2 (potassium voltage-gated channel subfamily Q member 2)
- HLA-DRA (major histocompatibility complex, class II, DR alpha)
- RREB1 (ras responsive element binding protein 1)
- NRG1 (neuregulin 1)
- DNAH6 (dynein axonemal heavy chain 6)
- DYNC1LI2 (dynein cytoplasmic 1 light intermediate chain 2)
- COPS7B (COP9 signalosome subunit 7B)
- PMEPA1 (prostate transmembrane protein, androgen induced 1)
- API5 (apoptosis inhibitor 5)
- NPAS2 (neuronal PAS domain protein 2)
- EID1 (EP300 interacting inhibitor of differentiation 1)
- ADAMTS7 (ADAM metallopeptidase with thrombospondin type 1 motif 7)
- CWH43 (cell wall biogenesis 43 C-terminal homolog)
- ZNF148 (zinc finger protein 148)
- CHPF2 (chondroitin polymerizing factor 2)
- ATP2B3 (ATPase plasma membrane Ca2+ transporting 3)
- ANKRD26 (ankyrin repeat domain 26)
- HUS1 (HUS1 checkpoint clamp component)
- HDGFL3 (HDGF like 3)
- KRT16 (keratin 16)
- DCAF8 (DDB1 and CUL4 associated factor 8)
- OXA1L (OXA1L mitochondrial inner membrane insertase)
- WSB2 (WD repeat and SOCS box containing 2)
- IGFBP1 (insulin like growth factor binding protein 1)
- PUS7L (pseudouridine synthase 7 like)
- KIF3B (kinesin family member 3B)
- CAPG (capping actin protein, gelsolin like)
- IKZF4 (IKAROS family zinc finger 4)
- PHC1 (polyhomeotic homolog 1)
- NPY (neuropeptide Y)
- PKLR (pyruvate kinase L/R)
- IDUA (alpha-L-iduronidase)
- GFPT1 (glutamine--fructose-6-phosphate transaminase 1)
- CACNA1I (calcium voltage-gated channel subunit alpha1 I)
- CD63 (CD63 molecule)
- TAF6 (TATA-box binding protein associated factor 6)
- ITCH (itchy E3 ubiquitin protein ligase)
- PBX1 (PBX homeobox 1)
- MYCBP2 (MYC binding protein 2)
- ZNF132 (zinc finger protein 132)
- TMEM230 (transmembrane protein 230)
- DPM3 (dolichyl-phosphate mannosyltransferase subunit 3, regulatory)
- WNT7A (Wnt family member 7A)
- KCNA3 (potassium voltage-gated channel subfamily A member 3)
- ENDOU (endonuclease, poly(U) specific)
- PTPRJ (protein tyrosine phosphatase receptor type J)
- SPAG7 (sperm associated antigen 7)
- CENPC (centromere protein C)
- H2BC8 (H2B clustered histone 8)
- MYDGF (myeloid derived growth factor)
- ANK1 (ankyrin 1)
